Organism: Rattus norvegicus
Source: Enrichr library TG GATES 2020
Set type: genes differentially expressed in rat or human cells and tissues after a compound
Resource: https://toxico.nibiohn.go.jp/english/

Genes (104):
- Lrtm2 (leucine rich repeat transmembrane protein 2)
- Ifi44l (interferon-induced protein 44-like)
- Ip6k2 (inositol hexakisphosphate kinase 2)
- Tp53inp1 (tumor protein p53 inducible nuclear protein 1)
- C5h1orf50 (similar to human chromosome 1 open reading frame 50)
- Cry1 (cryptochrome circadian regulator 1)
- Rbm39 (RNA binding motif protein 39)
- Zfp354a (zinc finger protein 354A)
- Enc1 (ectodermal-neural cortex 1)
- Ccdc127 (coiled-coil domain containing 127)
- Noct (nocturnin)
- Ammecr1l (AMMECR1 like)
- Pdk4 (pyruvate dehydrogenase kinase 4)
- Mcm4 (minichromosome maintenance complex component 4)
- Osbpl11 (oxysterol binding protein-like 11)
- Arhgef26 (Rho guanine nucleotide exchange factor 26)
- Proser2 (proline and serine rich 2)
- Bbs2 (Bardet-Biedl syndrome 2)
- Rasgef1b (RasGEF domain family, member 1B)
- LOC102546992 (uncharacterized LOC102546992)
- Sdc4 (syndecan 4)
- Pira2 (paired-Ig-like receptor A2)
- Cidec (cell death-inducing DFFA-like effector c)
- Herpud1 (homocysteine inducible ER protein with ubiquitin like domain 1)
- Tsc22d3 (TSC22 domain family, member 3)
- Pim3 (Pim-3 proto-oncogene, serine/threonine kinase)
- L3hypdh (trans-L-3-hydroxyproline dehydratase)
- Colec12 (collectin sub-family member 12)
- Ddit4 (DNA-damage-inducible transcript 4)
- Vegfb (vascular endothelial growth factor B)
- Ccne2 (cyclin E2)
- Foxa2 (forkhead box A2)
- Insig1 (insulin induced gene 1)
- Podxl2 (podocalyxin-like 2)
- Ier3 (immediate early response 3)
- Tmem106a (transmembrane protein 106A)
- Ptprf (protein tyrosine phosphatase, receptor type, F)
- Cib2 (calcium and integrin binding family member 2)
- Atp8b1 (ATPase phospholipid transporting 8B1)
- Erg (ETS transcription factor ERG)
- Tob2 (transducer of ERBB2, 2)
- Plk2 (polo-like kinase 2)
- Dusp6 (dual specificity phosphatase 6)
- Pnpla3 (patatin like domain 3, 1-acylglycerol-3-phosphate O-acyltransferase)
- Scd (stearoyl-CoA desaturase)
- Rad1 (RAD1 checkpoint DNA exonuclease)
- Lcn2 (lipocalin 2)
- Lmnb1 (lamin B1)
- Rnd3 (Rho family GTPase 3)
- Usp2 (ubiquitin specific peptidase 2)
- G0s2 (G0/G1switch 2)
- Klf15 (KLF transcription factor 15)
- Ednra (endothelin receptor type A)
- Trak2 (trafficking kinesin protein 2)
- Cdc42ep4 (CDC42 effector protein 4)
- Top2a (DNA topoisomerase II alpha)
- Ddhd1 (DDHD domain containing 1)
- Mx2 (MX dynamin like GTPase 2)
- Per2 (period circadian regulator 2)
- Sesn2 (sestrin 2)
- Elovl6 (ELOVL fatty acid elongase 6)
- Tcf19 (transcription factor 19)
- Rgs3 (regulator of G-protein signaling 3)
- Clec4m (C-type lectin domain family 4 member M)
- Pot1 (protection of telomeres 1)
- Mfsd2a (MFSD2 lysolipid transporter A, lysophospholipid)
- Mcm6 (minichromosome maintenance complex component 6)
- Ggact (gamma-glutamylamine cyclotransferase)
- Irf2bp2 (interferon regulatory factor 2 binding protein 2)
- Pclaf (PCNA clamp associated factor)
- Spring1 (SREBF pathway regulator in golgi 1)
- Id2 (inhibitor of DNA binding 2)
- Nfil3 (nuclear factor, interleukin 3 regulated)
- Fabp5 (fatty acid binding protein 5)
- Rsrp1 (arginine and serine rich protein 1)
- Kcnj15 (potassium inwardly-rectifying channel, subfamily J, member 15)
- Wnk1 (WNK lysine deficient protein kinase 1)
- Id3 (inhibitor of DNA binding 3)
- Stambpl1 (STAM binding protein-like 1)
- Il6r (interleukin 6 receptor)
- Sgf29 (SAGA complex associated factor 29)
- Nr0b2 (nuclear receptor subfamily 0, group B, member 2)
- Glyatl2 (glycine-N-acyltransferase-like 2)
- Osgin1 (oxidative stress induced growth inhibitor 1)
- Frat2 (FRAT regulator of WNT signaling pathway 2)
- Cish (cytokine inducible SH2-containing protein)
- Sh3bp5 (SH3-domain binding protein 5)
- Slc13a3 (solute carrier family 13 member 3)
- Mybl1 (MYB proto-oncogene like 1)
- Pbk (PDZ binding kinase)
- Gadd45a (growth arrest and DNA-damage-inducible, alpha)
- Wee1 (WEE1 G2 checkpoint kinase)
- Nfkbiz (NFKB inhibitor zeta)
- Zfp618 (zinc finger protein 618)
- Adamts1 (ADAM metallopeptidase with thrombospondin type 1 motif, 1)
- Ifrd1 (interferon-related developmental regulator 1)
- Vps13c (vacuolar protein sorting 13 homolog C)
- Bco1 (beta-carotene oxygenase 1)
- Slc28a2 (solute carrier family 28 member 2)
- Micu2 (mitochondrial calcium uptake 2)
- Irx1 (iroquois homeobox 1)
- Etv3 (ETS variant transcription factor 3)
- Sds (serine dehydratase)
- Mx1 (MX dynamin like GTPase 1)

Gene list: 24hr gentamicin
